# Bimatoprost_HepG2/C3A

Organism: Homo sapiens
Source: Harmonizome dataset Tahoe Therapeutics Tahoe 100M Perturbation Atlas
Set type: drug perturbation
Association: gene-drug perturbation associations by differential expression of gene following drug perturbation
Measurement: gene expression by RNA-seq

Bimatoprost perturbation in HepG2/C3A cell line (Tahoe Therapeutics)

Increased expression (100):
AKAP12, FAM107B, TRIO, SAMD4A, EHBP1, PLCB1, DSPP, PDLIM5, PAWR, FOXP1, ATXN1, ITGA2, GK, ASPH, MACF1, SRGAP1, EXT1, LPP, ITGAV, SMAD3, ANKRD1, MBNL2, SVIL, ASAP2, ZNF644,
FAT1, PTPRN2, GAREM1, TBC1D8, RERE, GRB10, STAT1, FRMD5, BCL2L1, INTS6, VCL, MYO1E, UBR4, DOCK4, ASAP1, TPM1, DST, SORL1, AGAP1, DNAH5, DCBLD2, RASA2, DNAH17, PITPNC1, ERRFI1,
ABTB2, HIVEP2, GMDS, ACSL3, ITCH, CRIM1, SLC20A2, AFF1, SERTAD2, LIMS1, SMYD3, EEF1A1, RSU1, GPC6, IMMP2L, PRKCA, RIGI, TNFRSF21, FERMT1, LMO7, AKAP13, FMNL2, RAD51B, EIF4G3, CADM1,
OSBPL10, ZBTB20, CP, DLC1, PLOD2, ABTB3, NSUN6, SMURF2, HPCAL1, NEDD4L, GALNT2, FARP1, ARHGAP21, JARID2, DUSP16, BZW1, ARHGAP9, SPSB1, FKBP5, ARIH1, KYNU, UBASH3B, AOPEP, CANX, BCAR3

Decreased expression (100):
SERPINA1, IGF2, SERPINE1, C3, APOB, MT2A, FNDC3B, TIMP1, SERPINA3, GAPDH, ELL2, RPS6, EML4, HSP90B1, ROBO1, TMSB10, IGFBP1, RPL23, FTL, VEGFA, SLC6A14, ACSL4, TMEM123, MARCKS, FN1,
P4HB, MAML2, ERO1A, CPE, RPS19, H1-0, ZNF292, A2M, RBPJ, HSP90AB1, CFB, LRRTM4, HMGA1, RPLP2, APOA2, VPS54, PDIA3, PEG3, EGR1, PKM, DDIT4, BHLHE40, ID2, HSPD1, RPLP1,
ITIH2, DTNA, RBM25, CRLS1, PTBP3, RPL35A, PLIN2, NDRG1, LYZ, GSE1, RPL26, LRMDA, PFN1, RPL11, MAN1A1, P4HA1, APOE, RBM39, RPS12, FTH1, ICAM1, TMEM51, UBE2D2, CAMK2N1, NUCKS1,
MAP3K2, UBXN4, CST3, CYB5R3, PHYHIPL, BNIP3, KDM7A, PCBP2, MAP1LC3B, S100A9, ATP1A4, TLK1, EEF2, APOH, RPS21, RNF19A, ABCA1, FBF1, RPL37A, ARHGEF12, UGP2, ARID2, PHLDA1, ARL5B, RPS13
